Set: CASR
Species: Homo sapiens
Database: Harmonizome dataset LINCS L1000 CMAP CRISPR Knockout Consensus Signatures
Description: calcium-sensing receptor. The protein encoded by this gene is a G protein-coupled receptor that is expressed in the parathyroid hormone (PTH)-producing chief cells of the parathyroid gland, and the cells lining the kidney tubule. It senses small changes in circulating calcium concentration and couples this information to intracellular signaling pathways that modify PTH secretion or renal cation handling, thus this protein plays an essential role in maintaining mineral ion homeostasis. Mutations in this gene cause familial hypocalciuric hypercalcemia, familial, isolated hypoparathyroidism, and neonatal severe primary hyperparathyroidism. [provided by RefSeq, Jul 2008] (NCBI Entrez Gene Database, 846)
Link: https://ncbi.nlm.nih.gov/gene/846
Set type: gene perturbation
Association: gene-gene associations by differential expression of gene A following perturbation of gene B
Measurement: gene expression by L1000 assay

Increased expression (250):
RPS4Y1, ADO, DNAJA3, CXCL14, EIF1AY, AQP3, KDM5D, CA2, EEF1A2, MAP7, MTCL1, NPY1R, DDX3Y, LY6E, SYNM, CEACAM5, TNFRSF10B, DAXX, HSPB8, AKR1B10, S100A10, KLF4, RTN2, CGA, FABP4,
TGFBI, HSD17B2, EGR2, ADGRG6, ABCB1, PPARG, SEMA5A, LIMCH1, ADIRF, BICC1, DNAJC12, PPL, GNAS, TFPI, FGFR3, SGK1, TIMM22, XPO7, SIK1, KCNJ16, RET, LCP1, CXCL6, PGAM1, HBB,
SMAD3, GLDC, ANOS1, PCDH9, SLC38A1, ZNF512B, PRKCZ, TIMP1, SEMA6A, PLK1, RBMS1, CASP2, UGT2B15, MCAM, PTHLH, GNG11, NOTCH2NLA, S100P, USP9Y, LSM5, SEL1L3, RAB21, LAMA5, PLAAT3, SLCO3A1,
RBPMS, SPINK2, LRP4, GPX2, VCL, LITAF, IMPA2, DUSP5, TSPAN8, EIF2S3, LGALS4, MYBPC1, UGT2B28, AGTR1, EPHA2, DDX21, SOX11, KRT17, PROCR, CARMIL1, RUNX3, ADAMTS5, SARAF, TGFBR3, RABEP2,
HMGN3, ABCC4, TMBIM6, TNC, RNF128, COX5A, GJA1, SERPINB5, CCT2, SLC27A2, PCSK5, TNNC1, SLC12A2, LGALS1, EMP2, OXTR, TPD52, AKR1C3, SLC26A3, MET, SDC1, ANXA2, MYBL1, KCNJ15, CRIM1,
MIR22HG, TENT5A, ADCY9, TUBB6, MAF, TMEM255A, TRIM14, ADGRG2, GSN, CXADR, MMP1, PCSK6, SLC17A3, LGALS3BP, IGFBP3, IGFBP6, AKR1C1, NTRK2, MMP3, RETREG1, SLC16A4, HAVCR1, MITF, TSPAN13, HSPD1,
NTS, RGS5, AQP1, PSCA, CNDP2, GAL, UGT2B17, RBM34, GOLGA8A, ADPGK, POGLUT2, LAMB1, ST3GAL5, ACE2, PGRMC2, FAM13A, CACNA1D, SLCO4A1, EHD3, CPS1, PXDN, SLC20A1, KCTD9, IFI6, CHP1,
MID1, ALCAM, TTTY15, RPN2, ABCC3, TPBG, NR1H4, SUB1, U2AF1, ENPP2, KRT20, SASH1, TOX3, LAPTM4B, TUSC3, ATP1B3, ADAMTS3, EPB41L3, L1TD1, MCL1, DSC2, NUTF2, BEX3, PPA1, ANXA10,
RASA4, PSMA7, SAMD4A, DCLK1, CYC1, MFAP3L, CRYAB, HSPA1A, FKBP11, COL4A1, MOCOS, SLC3A1, COL14A1, SLCO4C1, GPD1L, NLGN1, ID1, CXCL5, HPGD, GAS1, UCHL1, SAR1A, MUC2, TFDP1, FGB,
TM4SF1, CCND1, MFAP5, CSK, ENTPD4, ITIH5, HSP90B1, HEY1, SPP1, PLCE1, UGDH, CD36, SYTL2, NDNF, SLC39A14, TFRC, CYP2B6, KRT8, GABRP, GSPT2, PCOLCE2, ADRA2A, TSPYL5, GPAA1, RNF4

Decreased expression (249):
XIC, HSPB1, LTF, LCN2, RHOB, LEF1, ENC1, PLAAT4, S100A9, STEAP1, CD9, CHI3L1, MYB, METRN, SCGB2A1, MGP, RASGRP1, S100A8, RGS10, TADA2A, CD3D, ALOX5AP, HP, PEG3, CLEC2B,
EVI2A, WDR7, CAMK2N1, YWHAH, SERPINB2, RESF1, AMPD3, HLA-DQA1, ARHGDIB, CD14, EFNB2, COL1A2, ARMCX2, NDP, VSIG4, C3AR1, LAIR1, CFB, RCBTB2, LCP2, PLCB1, NCAM1, CCL20, FCN1, IQGAP2,
ACTN1, IPO13, SLC26A2, NFATC3, MRPS16, ARHGEF3, ENO2, CTSZ, IGFBP5, BGN, SMC1A, CSRP3, CD82, IL2RG, PRG2, TSPAN7, KDM6A, APOC1, CLEC11A, DLK1, PLAUR, PCP4, DEPTOR, MZB1, ING3,
TREM1, SLC5A6, RGS4, PDGFC, TPSAB1, CHI3L2, PRSS21, SRPK2, SERPINA1, TRIB2, C1QB, KLK11, SCN3A, IFITM3, PEG10, ZKSCAN1, WFDC2, AQP9, ESR1, GLUL, AEBP1, BCL11A, LST1, INHBA, MUC16,
FXYD6, BCL2A1, PTK2B, KIF1B, DMXL2, LPAR6, UBE2L6, MPP1, EIF1AX, CD2, CXCL10, FOXJ1, GIMAP5, SCGB1D2, PSRC1, BPI, CDK14, FBXL5, GARS1, CREB1, RNF144A, GALNT6, ZNF430, AP1S2, KLK8,
DPYD, NDFIP1, SVIL, KIF5C, CERT1, P2RX5, GPRASP1, ITGAM, FAM107A, SFRP4, CNN3, APOC2, NID2, FCER1G, C1QA, CD163, KLK1, LAPTM5, ZSCAN18, AIF1, LY96, KIFAP3, MICAL2, SNAP25, SH3TC1,
RRAGD, CHIC2, SKAP1, ITGAE, MMP8, TLR5, ZIC1, RNASE3, CYBB, MMP11, KDELR3, IFI30, MAL, IFITM2, GOLT1B, ORC4, PLEKHO2, VTCN1, SMAD4, LMO3, CTSG, PSMF1, BBC3, RAB27A, CHD7,
FAM111A, LYST, MT1X, CILP, MAGEH1, COL9A2, HIVEP2, FLNA, STYXL1, IDH2, ABITRAM, CHST1, ST6GALNAC2, ATP2B4, EPHX1, RDX, DDIT3, BCL2, SST, SERINC5, PPP3CB, IQGAP1, ICAM2, CRYL1, VWA1,
S100A12, GIMAP4, PSMB9, WNT5B, PDP1, G0S2, GAS7, SCNN1A, IFITM1, CORO1A, HDHD3, EMX2, DEFA4, NREP, CUEDC1, IRF5, IFT46, RETN, GSTO1, ELN, RALB, PTPN22, CNTN1, CEL, SLC1A3,
COX7A1, RNASE2, TMEM176A, PITPNC1, PGLYRP1, SPIN1, FOLR3, CACNA1A, HSPG2, COL6A3, ARID4A, MMP14, UBL3, MAFB, FPR1, TCEAL2, IL1R1, ATP2B2, MLPH, CDA, LCK, SMYD2, LIPT1, B3GNT2
